BRD-K68191783_ALW-II-38-3_PC3_24_h_1.11_um
Homo sapiens, Harmonizome dataset LINCS L1000 CMAP Signatures of Differentially Expressed Genes for Small Molecules

Set type: small molecule perturbation
Association: gene-small molecule associations by differential expression of gene following small molecule perturbation
Measurement: gene expression by L1000 assay

Increased expression (24):
1060P11.3 AGTR1 BMP7 CLEC11A COBL CXCL2 DDX3Y EIF1AY FOLR1 GALNT12 HBB IGF1R KDM5D LCN2 MAGEA12 MAGEA3 MAGEA6 MMP12 MMP9 PPM1H SORL1 TEX10 TJP2 VAV3

Decreased expression (49):
APOD, TPSAB1, CD36, IPO13, SHB, PRKAR2B, CFB, ZNF395, IFI44, EPAS1, IGL, RGS5, TMEM45A, RHOB, CRABP2, TXNDC9, SDC1, S100A8, S100A9, NFIB, SLC5A6, NT5E, PLIN2, ANXA1, CXCL14,
CD163, JCHAIN, AKR1C2, SCGB2A2, ALCAM, HSPA1A, CPE, FCER1A, EVI2A, STXBP2, TPSB2, IFIT1, CEBPB, GPX3, ADM, XIST, AKR1C3, PIP, TM9SF3, IGFBP5, SOX9, PCOLCE2, AZGP1, ARG2
